# MGS146 Murine quad gamma sarcoglycan def v ctl PMID Unknown

Organism: Mus musculus
Source: Enrichr library SysMyo Muscle Gene Sets
Set type: genes differentially expressed in disease samples or models against controls
Resource: http://sys-myo.rhcloud.com/

Down-regulated or lower (61):
Gadd45a, Eno3, Anxa7, Gosr1, Hoxc4, Ryr1, Pbx1, Ccr2, Bckdha, Rnf10, ATF3NFIC, Mad2l1, Hk2, Calcr, Ipp, Ptx3, Adh1, Id1, Peg3, Plagl1, Nup210, Zfp467, Ndn, Vdac3, DUSP13,
Cebpb, Fbln2, Abca3, Egfl6, Mtm1, Map2k3, Phox2a, Zfp69, Maged2, Mybph, Postn, Klf13, Sall2, Myoc, Cacna2d1, Snrpn, Esd, Ppp1r1a, Ect2, Dlk1, Itgb1bp2, Cacna1f, Ndrg2, Grm8, Hp1bp3,
Ipo8, Psmc2, Kcnj12, Hfe, Fbp2, Lrp6, Bcl6, Myf6, Opn1mw, Cma1, Ca11
